Gene list: AA-77-RI81_10uM
Species: Homo sapiens
Database: Harmonizome dataset NIBR DRUG-seq U2OS MoA Box Gene Expression Profiles
Description: Dose=10uM, Haloperidol, Dopamine D2 receptor inverse agonist;ADRA1B antagonist;Dopamine D3 receptor inverse agonist targeting ADRA1B (Novartis, 3559)
Link: https://pubchem.ncbi.nlm.nih.gov/compound/3559
Set type: drug perturbation
Association: gene-drug perturbation associations by differential expression of gene following drug perturbation
Measurement: gene expression by RNA-seq

Increased expression (1):
SERPINA6

Decreased expression (6):
- NCOR1 (nuclear receptor corepressor 1)
- ABCF1 (ATP binding cassette subfamily F member 1)
- PDZD11 (PDZ domain containing 11)
- RAP1B (RAP1B, member of RAS oncogene family)
- SMC4 (structural maintenance of chromosomes 4)
- MAP4K2 (mitogen-activated protein kinase kinase kinase kinase 2)
